# Elimusertib hydrochloride_CHP-212

Organism: Homo sapiens
Source: Harmonizome dataset Tahoe Therapeutics Tahoe 100M Perturbation Atlas
Set type: drug perturbation
Association: gene-drug perturbation associations by differential expression of gene following drug perturbation
Measurement: gene expression by RNA-seq

Elimusertib hydrochloride perturbation in CHP-212 cell line (Tahoe Therapeutics)

Increased expression (100):
- VCL (vinculin)
- VIM (vimentin)
- TLE4 (TLE family member 4, transcriptional corepressor)
- ZSWIM6 (zinc finger SWIM-type containing 6)
- RNF213 (ring finger protein 213)
- PLPP1 (phospholipid phosphatase 1)
- MYCN (MYCN proto-oncogene, bHLH transcription factor)
- MYH9 (myosin heavy chain 9)
- HNRNPA1 (heterogeneous nuclear ribonucleoprotein A1)
- AKAP12 (A-kinase anchoring protein 12)
- RPL23 (ribosomal protein L23)
- FAM107B (family with sequence similarity 107 member B)
- HSP90B1 (heat shock protein 90 beta family member 1)
- TIMP3 (TIMP metallopeptidase inhibitor 3)
- SIK2 (salt inducible kinase 2)
- TRIB2 (tribbles pseudokinase 2)
- PLOD2 (procollagen-lysine,2-oxoglutarate 5-dioxygenase 2)
- FN1 (fibronectin 1)
- RIGI (RNA sensor RIG-I)
- CTNND1 (catenin delta 1)
- NR4A3 (nuclear receptor subfamily 4 group A member 3)
- P4HB (prolyl 4-hydroxylase subunit beta)
- GLCCI1 (glucocorticoid induced 1)
- FLNA (filamin A)
- INTS6 (integrator complex subunit 6)
- MX1 (MX dynamin like GTPase 1)
- NFE2L1 (NFE2 like bZIP transcription factor 1)
- PPP1R15A (protein phosphatase 1 regulatory subunit 15A)
- PDE3A (phosphodiesterase 3A)
- STK38L (serine/threonine kinase 38 like)
- MYO1E (myosin IE)
- RUNX1T1 (RUNX1 partner transcriptional co-repressor 1)
- COL3A1 (collagen type III alpha 1 chain)
- CDPF1 (cysteine rich DPF motif domain containing 1)
- ZMIZ1 (zinc finger MIZ-type containing 1)
- VEGFA (vascular endothelial growth factor A)
- SYNPO2 (synaptopodin 2)
- RPS3 (ribosomal protein S3)
- ANKS1A (ankyrin repeat and sterile alpha motif domain containing 1A)
- SEPTIN9 (septin 9)
- SP100 (SP100 nuclear body protein)
- NCOR2 (nuclear receptor corepressor 2)
- LPP (LIM domain containing preferred translocation partner in lipoma)
- FMN1 (formin 1)
- EIF2AK2 (eukaryotic translation initiation factor 2 alpha kinase 2)
- TUFT1 (tuftelin 1)
- CALD1 (caldesmon 1)
- HOMER1 (homer scaffold protein 1)
- PDLIM5 (PDZ and LIM domain 5)
- SLIT2 (slit guidance ligand 2)
- RPS4X (ribosomal protein S4 X-linked)
- ATF4 (activating transcription factor 4)
- CALR (calreticulin)
- TIMP2 (TIMP metallopeptidase inhibitor 2)
- SF3B2 (splicing factor 3b subunit 2)
- ARHGAP42 (Rho GTPase activating protein 42)
- EEF1G (eukaryotic translation elongation factor 1 gamma)
- ARHGAP24 (Rho GTPase activating protein 24)
- SUPT6H (SPT6 homolog, histone chaperone and transcription elongation factor)
- TPM1 (tropomyosin 1)
- SEMA5A (semaphorin 5A)
- IFIT2 (interferon induced protein with tetratricopeptide repeats 2)
- PALLD (palladin, cytoskeletal associated protein)
- RALYL (RALY RNA binding protein like)
- IFIT3 (interferon induced protein with tetratricopeptide repeats 3)
- AGAP1 (ArfGAP with GTPase domain, ankyrin repeat and PH domain 1)
- LOC102724023 (glutamine amidotransferase class 1 domain containing 3B)
- GREM2 (gremlin 2, DAN family BMP antagonist)
- AEBP2 (AE binding protein 2)
- LIMA1 (LIM domain and actin binding 1)
- MX2 (MX dynamin like GTPase 2)
- BNIP3L (BCL2 interacting protein 3 like)
- SAMD9 (sterile alpha motif domain containing 9)
- HILPDA (hypoxia inducible lipid droplet associated)
- GSE1 (Gse1 coiled-coil protein)
- BAZ1A (bromodomain adjacent to zinc finger domain 1A)
- MYL6 (myosin light chain 6)
- COL4A1 (collagen type IV alpha 1 chain)
- EGFR (epidermal growth factor receptor)
- TIPARP (TCDD inducible poly(ADP-ribose) polymerase)
- RGS4 (regulator of G protein signaling 4)
- RPL19 (ribosomal protein L19)
- KDM4B (lysine demethylase 4B)
- SLFN5 (schlafen family member 5)
- SPTAN1 (spectrin alpha, non-erythrocytic 1)
- FAT1 (FAT atypical cadherin 1)
- HNRNPA2B1 (heterogeneous nuclear ribonucleoprotein A2/B1)
- PSD3 (pleckstrin and Sec7 domain containing 3)
- ASPH (aspartate beta-hydroxylase)
- ARID5B (AT-rich interaction domain 5B)
- CEP250 (centrosomal protein 250)
- IFI6 (interferon alpha inducible protein 6)
- FERMT2 (FERM domain containing kindlin 2)
- RPL14 (ribosomal protein L14)
- KAT6B (lysine acetyltransferase 6B)
- CRIM1 (cysteine rich transmembrane BMP regulator 1)
- COL6A1 (collagen type VI alpha 1 chain)
- ANKS1B (ankyrin repeat and sterile alpha motif domain containing 1B)
- ZKSCAN1 (zinc finger with KRAB and SCAN domains 1)
- PTPRK (protein tyrosine phosphatase receptor type K)

Decreased expression (100):
- IGF2 (insulin like growth factor 2)
- GAPDH (glyceraldehyde-3-phosphate dehydrogenase)
- DDX1 (DEAD-box helicase 1)
- NRG1 (neuregulin 1)
- SOS1 (SOS Ras/Rac guanine nucleotide exchange factor 1)
- TRIO (trio Rho guanine nucleotide exchange factor)
- TOP2A (DNA topoisomerase II alpha)
- GULP1 (GULP PTB domain containing engulfment adaptor 1)
- MEIS2 (Meis homeobox 2)
- LPIN1 (lipin 1)
- FAM13A (family with sequence similarity 13 member A)
- HELZ (helicase with zinc finger)
- GBE1 (1,4-alpha-glucan branching enzyme 1)
- NAMPT (nicotinamide phosphoribosyltransferase)
- CENPF (centromere protein F)
- PLAT (plasminogen activator, tissue type)
- HIF1A (hypoxia inducible factor 1 subunit alpha)
- ADGRG6 (adhesion G protein-coupled receptor G6)
- ZNF292 (zinc finger protein 292)
- NUCKS1 (nuclear casein kinase and cyclin dependent kinase substrate 1)
- ZMYM2 (zinc finger MYM-type containing 2)
- LIMCH1 (LIM and calponin homology domains 1)
- NPEPPS (aminopeptidase puromycin sensitive)
- RBMS3 (RNA binding motif single stranded interacting protein 3)
- AKT3 (AKT serine/threonine kinase 3)
- PTK2 (protein tyrosine kinase 2)
- PRRC2C (proline rich coiled-coil 2C)
- CLTC (clathrin heavy chain)
- WDR45B (WD repeat domain 45B)
- MAP1B (microtubule associated protein 1B)
- LSAMP (limbic system associated membrane protein)
- KLHL13 (kelch like family member 13)
- MBD5 (methyl-CpG binding domain protein 5)
- MAP3K1 (mitogen-activated protein kinase kinase kinase 1)
- TENT5A (terminal nucleotidyltransferase 5A)
- DPH6 (diphthamine biosynthesis 6)
- P4HA1 (prolyl 4-hydroxylase subunit alpha 1)
- PTMA (prothymosin alpha)
- RTN4 (reticulon 4)
- COL4A5 (collagen type IV alpha 5 chain)
- ITPRID2 (ITPR interacting domain containing 2)
- UBA6 (ubiquitin like modifier activating enzyme 6)
- SBF2 (SET binding factor 2)
- LUC7L3 (LUC7 like 3 pre-mRNA splicing factor)
- ASPM (assembly factor for spindle microtubules)
- SCN9A (sodium voltage-gated channel alpha subunit 9)
- CDH10 (cadherin 10)
- OGA (O-GlcNAcase)
- CD36 (CD36 molecule (CD36 blood group))
- GLG1 (golgi glycoprotein 1)
- MARCHF6 (membrane associated ring-CH-type finger 6)
- AHR (aryl hydrocarbon receptor)
- SMURF2 (SMAD specific E3 ubiquitin protein ligase 2)
- TNKS (tankyrase)
- NEK7 (NIMA related kinase 7)
- SPAG9 (sperm associated antigen 9)
- SCAF11 (SR-related CTD associated factor 11)
- ENAH (ENAH actin regulator)
- GNG2 (G protein subunit gamma 2)
- PLEKHA5 (pleckstrin homology domain containing A5)
- ASCC3 (activating signal cointegrator 1 complex subunit 3)
- CDC27 (cell division cycle 27)
- PTEN (phosphatase and tensin homolog)
- RBPJ (recombination signal binding protein for immunoglobulin kappa J region)
- DST (dystonin)
- MAP3K2 (mitogen-activated protein kinase kinase kinase 2)
- NDRG1 (N-myc downstream regulated 1)
- UBR5 (ubiquitin protein ligase E3 component n-recognin 5)
- SUCO (SUN domain containing ossification factor)
- GOLGA4 (golgin A4)
- RNF145 (ring finger protein 145)
- FXR1 (FMR1 autosomal homolog 1)
- TPR (translocated promoter region, nuclear basket protein)
- USP3 (ubiquitin specific peptidase 3)
- PARD3 (par-3 family cell polarity regulator)
- COL1A1 (collagen type I alpha 1 chain)
- FOXK2 (forkhead box K2)
- BIRC6 (baculoviral IAP repeat containing 6)
- DSCAM (DS cell adhesion molecule)
- TAF1D (TATA-box binding protein associated factor, RNA polymerase I subunit D)
- MEF2A (myocyte enhancer factor 2A)
- SETD5 (SET domain containing 5)
- NF1 (neurofibromin 1)
- CEP95 (centrosomal protein 95)
- NOP58 (NOP58 ribonucleoprotein)
- LCORL (ligand dependent nuclear receptor corepressor like)
- PRR11 (proline rich 11)
- CNOT2 (CCR4-NOT transcription complex subunit 2)
- CPED1 (cadherin like and PC-esterase domain containing 1)
- CCND1 (cyclin D1)
- ARHGEF12 (Rho guanine nucleotide exchange factor 12)
- AOPEP (aminopeptidase O (putative))
- NALF1 (NALCN channel auxiliary factor 1)
- ANKRD17 (ankyrin repeat domain 17)
- CEP170 (centrosomal protein 170)
- MXI1 (MAX interactor 1, dimerization protein)
- GARS1 (glycyl-tRNA synthetase 1)
- BCAS3 (BCAS3 microtubule associated cell migration factor)
- BRWD1 (bromodomain and WD repeat domain containing 1)
- HIP1 (huntingtin interacting protein 1)
